# BA-98-JJ31_0.01uM

Organism: Homo sapiens
Source: Harmonizome dataset NIBR DRUG-seq U2OS MoA Box Gene Expression Profiles
Set type: drug perturbation
Association: gene-drug perturbation associations by differential expression of gene following drug perturbation
Measurement: gene expression by RNA-seq

Dose=0.01uM, Quinine (Novartis, 3034034)

Increased expression (3):
RRM2, LSM7, STOML2

Link: https://pubchem.ncbi.nlm.nih.gov/compound/3034034
